Gene set: LJP006 MDAMB231 3H-alvocidib-10
Species: Homo sapiens
Database: Enrichr library LINCS L1000 Chem Pert
Set type: genes differentially expressed after treatment with a drug or compound
Resource: https://clue.io/

Up-regulated or higher (42):
- ADK (adenosine kinase)
- AKR1C1 (aldo-keto reductase family 1 member C1)
- AKR1C2 (aldo-keto reductase family 1 member C2)
- ANPEP (alanyl aminopeptidase, membrane)
- ANXA4 (annexin A4)
- ARL3 (ARF like GTPase 3)
- ASNS (asparagine synthetase (glutamine-hydrolyzing))
- CCDC92 (coiled-coil domain containing 92)
- CCND2 (cyclin D2)
- COL1A2 (collagen type I alpha 2 chain)
- COL3A1 (collagen type III alpha 1 chain)
- COMP (cartilage oligomeric matrix protein)
- CRYAB (crystallin alpha B)
- CTDSPL (CTD small phosphatase like)
- DLK1 (delta like non-canonical Notch ligand 1)
- FGA (fibrinogen alpha chain)
- FGG (fibrinogen gamma chain)
- FOCAD (focadhesin)
- HBB (hemoglobin subunit beta)
- HCAR3 (hydroxycarboxylic acid receptor 3)
- HOXA10 (homeobox A10)
- HOXC10 (homeobox C10)
- ICAM3 (intercellular adhesion molecule 3)
- IDH2 (isocitrate dehydrogenase (NADP(+)) 2)
- IGHM (immunoglobulin heavy constant mu)
- ISYNA1 (inositol-3-phosphate synthase 1)
- JUP (junction plakoglobin)
- LTBP1 (latent transforming growth factor beta binding protein 1)
- LTBP3 (latent transforming growth factor beta binding protein 3)
- MAGEA3 (MAGE family member A3)
- MAGEA6 (MAGE family member A6)
- ME1 (malic enzyme 1)
- MXRA5 (matrix remodeling associated 5)
- MXRA7 (matrix remodeling associated 7)
- NPR3 (natriuretic peptide receptor 3)
- NUPR1 (nuclear protein 1, transcriptional regulator)
- PAPSS1 (3'-phosphoadenosine 5'-phosphosulfate synthase 1)
- SEL1L3 (SEL1L family member 3)
- TCF4 (transcription factor 4)
- THBS2 (thrombospondin 2)
- THY1 (Thy-1 cell surface antigen)
- TPBG (trophoblast glycoprotein)

Down-regulated or lower (139):
- ADORA2B (adenosine A2b receptor)
- AHR (aryl hydrocarbon receptor)
- AKAP12 (A-kinase anchoring protein 12)
- APOLD1 (apolipoprotein L domain containing 1)
- ARF6 (ARF GTPase 6)
- ARL4A (ARF like GTPase 4A)
- ARL4C (ARF like GTPase 4C)
- ATF3 (activating transcription factor 3)
- AURKA (aurora kinase A)
- BAG3 (BAG cochaperone 3)
- BAG5 (BAG cochaperone 5)
- BCL10 (BCL10 immune signaling adaptor)
- BMP4 (bone morphogenetic protein 4)
- CCDC59 (coiled-coil domain containing 59)
- CCNE2 (cyclin E2)
- CDC25A (cell division cycle 25A)
- CDCA4 (cell division cycle associated 4)
- CDK5R1 (cyclin dependent kinase 5 regulatory subunit 1)
- CDKN1B (cyclin dependent kinase inhibitor 1B)
- CDKN2AIP (CDKN2A interacting protein)
- CEBPB (CCAAT enhancer binding protein beta)
- CITED2 (Cbp/p300 interacting transactivator with ED-rich tail 2)
- CRABP1 (cellular retinoic acid binding protein 1)
- DCLK1 (doublecortin like kinase 1)
- DDIT4 (DNA damage inducible transcript 4)
- DDX28 (DEAD-box helicase 28)
- DKK1 (dickkopf Wnt signaling pathway inhibitor 1)
- DNAJB1 (DnaJ heat shock protein family (Hsp40) member B1)
- DUSP10 (dual specificity phosphatase 10)
- DUSP4 (dual specificity phosphatase 4)
- DUSP5 (dual specificity phosphatase 5)
- DUSP6 (dual specificity phosphatase 6)
- DYRK2 (dual specificity tyrosine phosphorylation regulated kinase 2)
- EDNRB (endothelin receptor type B)
- EIF4A1 (eukaryotic translation initiation factor 4A1)
- EIF5 (eukaryotic translation initiation factor 5)
- ETS2 (ETS proto-oncogene 2, transcription factor)
- F2RL1 (F2R like trypsin receptor 1)
- F3 (coagulation factor III, tissue factor)
- FABP7 (fatty acid binding protein 7)
- FAS (Fas cell surface death receptor)
- FASTKD5 (FASTK mitochondrial RNA regulator 5)
- FBXO5 (F-box protein 5)
- FEM1B (fem-1 homolog B)
- FOSL1 (FOS like 1, AP-1 transcription factor subunit)
- FOXJ3 (forkhead box J3)
- FOXO3 (forkhead box O3)
- FZD7 (frizzled class receptor 7)
- GADD45A (growth arrest and DNA damage inducible alpha)
- GADD45B (growth arrest and DNA damage inducible beta)
- GATA6 (GATA binding protein 6)
- GCH1 (GTP cyclohydrolase 1)
- GEM (GTP binding protein overexpressed in skeletal muscle)
- GNAS (GNAS complex locus)
- GTF2B (general transcription factor IIB)
- HES1 (hes family bHLH transcription factor 1)
- HEXIM1 (HEXIM P-TEFb complex subunit 1)
- HMGCS1 (3-hydroxy-3-methylglutaryl-CoA synthase 1)
- IER2 (immediate early response 2)
- IER3 (immediate early response 3)
- IER5 (immediate early response 5)
- IRS2 (insulin receptor substrate 2)
- ISG20 (interferon stimulated exonuclease gene 20)
- ISG20L2 (interferon stimulated exonuclease gene 20 like 2)
- JADE2 (jade family PHD finger 2)
- JUN (Jun proto-oncogene, AP-1 transcription factor subunit)
- KAT6A (lysine acetyltransferase 6A)
- KLF10 (KLF transcription factor 10)
- KLF4 (KLF transcription factor 4)
- KLF6 (KLF transcription factor 6)
- KYNU (kynureninase)
- LDLR (low density lipoprotein receptor)
- LOC728855
- LRIG1 (leucine rich repeats and immunoglobulin like domains 1)
- LTF (lactotransferrin)
- MAFB (MAF bZIP transcription factor B)
- MAFF (MAF bZIP transcription factor F)
- MAT2A (methionine adenosyltransferase 2A)
- MCL1 (MCL1 apoptosis regulator, BCL2 family member)
- MTF2 (metal response element binding transcription factor 2)
- MYC (MYC proto-oncogene, bHLH transcription factor)
- NAV3 (neuron navigator 3)
- NEDD9 (neural precursor cell expressed, developmentally down-regulated 9)
- NET1 (neuroepithelial cell transforming 1)
- NFIL3 (nuclear factor, interleukin 3 regulated)
- NFKBIA (NFKB inhibitor alpha)
- NGDN (neuroguidin)
- NKX3-1 (NK3 homeobox 1)
- NOTCH2NLA (notch 2 N-terminal like A)
- NR4A2 (nuclear receptor subfamily 4 group A member 2)
- NR4A3 (nuclear receptor subfamily 4 group A member 3)
- NRIP1 (nuclear receptor interacting protein 1)
- NUP62 (nucleoporin 62)
- NXT1 (nuclear transport factor 2 like export factor 1)
- PHLDA1 (pleckstrin homology like domain family A member 1)
- PHLDA2 (pleckstrin homology like domain family A member 2)
- PLK2 (polo like kinase 2)
- PMAIP1 (phorbol-12-myristate-13-acetate-induced protein 1)
- PTGER4 (prostaglandin E receptor 4)
- PTPRO (protein tyrosine phosphatase receptor type O)
- RBM15 (RNA binding motif protein 15)
- RHOB (ras homolog family member B)
- RLF (RLF zinc finger)
- RNASET2 (ribonuclease T2)
- RNF139 (ring finger protein 139)
- RPP38 (ribonuclease P/MRP subunit p38)
- SACS (sacsin molecular chaperone)
- SCAF8 (SR-related CTD associated factor 8)
- SCGB1D2 (secretoglobin family 1D member 2)
- SCGB2A1 (secretoglobin family 2A member 1)
- SERINC5 (serine incorporator 5)
- SERTAD2 (SERTA domain containing 2)
- SESN1 (sestrin 1)
- SGK1 (serum/glucocorticoid regulated kinase 1)
- SIK1 (salt inducible kinase 1)
- SINHCAF (SIN3-HDAC complex associated factor)
- SLC19A2 (solute carrier family 19 member 2)
- SLC20A1 (solute carrier family 20 member 1)
- SLC30A1 (solute carrier family 30 member 1)
- SMAD3 (SMAD family member 3)
- SNAI2 (snail family transcriptional repressor 2)
- SOCS1 (suppressor of cytokine signaling 1)
- SOX4 (SRY-box transcription factor 4)
- SOX9 (SRY-box transcription factor 9)
- SPRY2 (sprouty RTK signaling antagonist 2)
- SUV39H1 (SUV39H1 histone lysine methyltransferase)
- TBP (TATA-box binding protein)
- TENT5A (terminal nucleotidyltransferase 5A)
- TFF3 (trefoil factor 3)
- TGIF1 (TGFB induced factor homeobox 1)
- TIPARP (TCDD inducible poly(ADP-ribose) polymerase)
- TNFAIP3 (TNF alpha induced protein 3)
- TSC22D2 (TSC22 domain family member 2)
- WEE1 (WEE1 G2 checkpoint kinase)
- WSB1 (WD repeat and SOCS box containing 1)
- YRDC (yrdC N6-threonylcarbamoyltransferase domain containing)
- YTHDF1 (YTH N6-methyladenosine RNA binding protein F1)
- ZFP36L1 (ZFP36 like 1 zinc finger CCCH-type)
- ZFP36L2 (ZFP36 like 2 zinc finger CCCH-type)
